# BRD-A18620900_ESTRIOL_HA1E_24.0_h_10.0_um

Organism: Homo sapiens
Source: Harmonizome dataset LINCS L1000 CMAP Signatures of Differentially Expressed Genes for Small Molecules
Set type: small molecule perturbation
Association: gene-small molecule associations by differential expression of gene following small molecule perturbation
Measurement: gene expression by L1000 assay

Increased expression (48):
- 1060P11.3
- ADAT1 (adenosine deaminase tRNA specific 1)
- BLNK (B cell linker)
- BMP4 (bone morphogenetic protein 4)
- CAPG (capping actin protein, gelsolin like)
- CCL5 (C-C motif chemokine ligand 5)
- CCNA1 (cyclin A1)
- CD8A (CD8 subunit alpha)
- CITED2 (Cbp/p300 interacting transactivator with ED-rich tail 2)
- CRABP1 (cellular retinoic acid binding protein 1)
- CXCL10 (C-X-C motif chemokine ligand 10)
- CXCL11 (C-X-C motif chemokine ligand 11)
- CXCL9 (C-X-C motif chemokine ligand 9)
- FUT1 (fucosyltransferase 1 (H blood group))
- GZMK (granzyme K)
- HBB (hemoglobin subunit beta)
- HLA-DQA1 (major histocompatibility complex, class II, DQ alpha 1)
- IDO1 (indoleamine 2,3-dioxygenase 1)
- IGFBP2 (insulin like growth factor binding protein 2)
- IL7R (interleukin 7 receptor)
- ITGA4 (integrin subunit alpha 4)
- KRT18 (keratin 18)
- LAMP3 (lysosome associated membrane protein 3)
- LCK (LCK proto-oncogene, Src family tyrosine kinase)
- LDOC1 (LDOC1 regulator of NFKB signaling)
- LOC100505650
- LPAR6 (lysophosphatidic acid receptor 6)
- LYZ (lysozyme)
- MEIS2 (Meis homeobox 2)
- MMP12 (matrix metallopeptidase 12)
- MNDA (myeloid cell nuclear differentiation antigen)
- MYBL1 (MYB proto-oncogene like 1)
- NEB (nebulin)
- NEFL (neurofilament light chain)
- P3H2 (prolyl 3-hydroxylase 2)
- PIK3CA (phosphatidylinositol-4,5-bisphosphate 3-kinase catalytic subunit alpha)
- PLEKHM1 (pleckstrin homology and RUN domain containing M1)
- PRKCQ (protein kinase C theta)
- PTPRC (protein tyrosine phosphatase receptor type C)
- SLC38A1 (solute carrier family 38 member 1)
- TBC1D31 (TBC1 domain family member 31)
- TNFRSF21 (TNF receptor superfamily member 21)
- TPM2 (tropomyosin 2)
- TRD (T cell receptor delta locus)
- TRDV3 (T cell receptor delta variable 3)
- USP13 (ubiquitin specific peptidase 13)
- VEGFA (vascular endothelial growth factor A)
- ZNF91 (zinc finger protein 91)

Decreased expression (58):
- ADD3 (adducin 3)
- ALDH1A3 (aldehyde dehydrogenase 1 family member A3)
- APOD (apolipoprotein D)
- BST2 (bone marrow stromal cell antigen 2)
- CD59 (CD59 molecule (CD59 blood group))
- CHPT1 (choline phosphotransferase 1)
- COL14A1 (collagen type XIV alpha 1 chain)
- COL9A3 (collagen type IX alpha 3 chain)
- COMP (cartilage oligomeric matrix protein)
- CP (ceruloplasmin)
- CRY1 (cryptochrome circadian regulator 1)
- CTSK (cathepsin K)
- CXCL12 (C-X-C motif chemokine ligand 12)
- CXCL8 (C-X-C motif chemokine ligand 8)
- CYTL1 (cytokine like 1)
- DUSP22 (dual specificity phosphatase 22)
- E2F2 (E2F transcription factor 2)
- EGR3 (early growth response 3)
- EMP1 (epithelial membrane protein 1)
- FCGBP (Fc gamma binding protein)
- FEZ1 (fasciculation and elongation protein zeta 1)
- GLDC (glycine decarboxylase)
- HAL (histidine ammonia-lyase)
- HOMER1 (homer scaffold protein 1)
- IFI6 (interferon alpha inducible protein 6)
- ING3 (inhibitor of growth family member 3)
- KRT14 (keratin 14)
- LCN2 (lipocalin 2)
- LYPLA1 (lysophospholipase 1)
- MAGEA1 (MAGE family member A1)
- MAGEA3 (MAGE family member A3)
- MAGEA6 (MAGE family member A6)
- MAOB (monoamine oxidase B)
- MARCKS (myristoylated alanine rich protein kinase C substrate)
- MLF1 (myeloid leukemia factor 1)
- NAMPT (nicotinamide phosphoribosyltransferase)
- NOTCH2 (notch receptor 2)
- PCOLCE (procollagen C-endopeptidase enhancer)
- PI3 (peptidase inhibitor 3)
- PLAT (plasminogen activator, tissue type)
- PLTP (phospholipid transfer protein)
- PPIC (peptidylprolyl isomerase C)
- PRDX2 (peroxiredoxin 2)
- PRDX4 (peroxiredoxin 4)
- PRSS3 (serine protease 3)
- RCAN1 (regulator of calcineurin 1)
- RPL27A (ribosomal protein L27a)
- RPS11 (ribosomal protein S11)
- S100A7 (S100 calcium binding protein A7)
- SCRG1 (stimulator of chondrogenesis 1)
- SERPINB4 (serpin family B member 4)
- SORBS1 (sorbin and SH3 domain containing 1)
- SPINK1 (serine peptidase inhibitor Kazal type 1)
- SRPX (sushi repeat containing protein X-linked)
- TCN1 (transcobalamin 1)
- TFPI (tissue factor pathway inhibitor)
- TNC (tenascin C)
- TYMS (thymidylate synthetase)
